# Srf homozygous Srf mutant 100 (non-binding Srf treatment) mouse GSE1948 sample 1397

Organism: Mus musculus
Source: Enrichr library Gene Perturbations from GEO
Set type: genes differentially expressed after knockdown, knockout, mutation or overexpression of the named gene
Resource: http://www.ncbi.nlm.nih.gov/geo/

Up-regulated or higher (410):
2810025M15Rik, 4833439L19Rik, 5730408K05Rik, Acaa2, Acadm, Acp6, Actr10, Actr2, Adprh, Ago2, Akirin2, Akr1a1, Akr1b8, Anln, Ap3b1, Apex1, Apoc1, Arf1, Arih2, Arpc2, Asah1, Asns, Atf1, Atf4, Atg5lrt,
Atl2, Atox1, Atp5f1a, Atp5if1, Atp5po, Azin1, B9d1, Bax, Bcap31, Bcat1, Birc5, Blmh, Bmp4, Brox, Btf3, Btg2, Calm1, Calu, Ccnb2, Cd81, Cd9, Cdc20, Cdk1, Cdk9, Cdkn1c,
Chuk, Ckap2, Ckap4, Cks1b, Cks2, Clic4, Clk1, Cmtm7, Coa3, Col4a1, Cops3, Cox5b, Cox6a1, Cox6b2, Cox6c, Cpne1, Csnk1a1, Ctnna1, Ctsb, Cul2, Cxxc1, Cyc1, Cyth2, D7Ertd143e, Dcaf1,
Ddit4, Ddx5, Dhrsx, Dhx16, Dlgap5, Dpm1, Dppa2, Dynll1, Dynlt1a, Ect2, Eed, Efna3, Ei24, Eif1, Eif1a, Eif2b2, Eif2d, Eif2s1, Eif2s2, Eif2s3x, Eif3c, Eif3g, Eif3l, Eif4a2, Eif4a3,
Eif4e2, Eif6, Elovl5, Elovl6, Emp1, Eng, Epb41l4aos, Erdr1x, Ergic3, Etfa, Etfb, Etv4, F2r, F2rl1, Fcf1, Fermt2, Fmc1, Fn1, Frrs1, Fth1, G3bp1, G3bp2, Gadd45a, Gars1, Gdf3,
Get3, Gh, Gja1, Glo1, Glrx3, Glud1, GM19286, GM19558, GM20253, Gm3724, Gm4983, Gm7367, Gnai3, Gnl3, Golm1, Gpd2, Gps1, Gsk3a, Gstp1, Gtpbp4, Gtse1, H1f0, H2ax, H2az2, H3c11,
H3c3, H3f3b, Hax1, Hck, Hdac6, Hif1a, Higd2a, Hmgcs1, Hnrnpd, Hnrnph1, Hspa4, Hspa9, Huwe1, Hypk, Id1, Idh2, Idh3g, Impdh2, Ipo5, Jarid2, Kansl2, Kdelr1, Kdelr3, Kdm3a, Kdm3b,
Mpp1, Kif22, Klf4, Klf5, Klf9, Kpna2, Kpnb1, Laptm4a, Laptm5, Ldhb, LOC100503116, LOC67527, Lrrc59, Lrwd1, Ltbp4, M6pr-ps, Macf1, Mapk6, Marchf5, Marchf6, Max, Mcl1, Mcm3ap, Mif4gd, Mkrn1,
Morf4l1, Morf4l2, Mpdu1, Mprip, Mrpl13, Mrpl4, Mrpl51, Mrps14, Mrps26, Mtf2, Napsa, Nasp, Nbr1, Nckap1, Ncoa4-ps, Ndfip1, Ndufa2, Ndufa9, Ndufb11, Ndufb5, Ndufb8, Ndufb9, Ndufc1, Ndufs1, Ndufs5,
Ndufv1, Ndufv2, Nedd4, Ngrn, Nherf1, Nid2, Nipsnap2, Noct, Nodal, Nomo1, Nop56, Nr0b1, Nsmce4a, Ogt, Paip2b, Parp1, Pcbp1, Pcbp2, Pcolce, Pdgfa, Pdha1, Pdhb, Pdia3, Pdk1, Perp,
Phlda2, Pkp4, Plk2, Plrg1, Pltp, Plxna3, Pnp, Polr2a, Polr2f, Pou5f1, Ppib, Ppic, Ppm1a, Ppp1cc, Ppp1r15b, Ppp2r5a, Ppp4c, Prc1, Prkar1a, Pros1, Prpf8, Psma3, Psmb5, Psmb6, Psmc2,
Psmd14, Psmd4, Psmd8, Psph, Ptma, Ptp4a1, Ptp4a2, Qars1, Qrich1, Rab5a, Rab9, Rac1, Rad21, Rbbp7, Rbpj, Rbx1, Rmnd5a, Rnf138, Rnf4, Rnf7, Rpl10a, Rpl21, Rpl39l, Rps4l, Rps4x,
Rrs1, Rsrp1, Rtraf, Sall4, Sar1a, Scd2, Sdhb, Sec13, Sec16a, Sec24c, Sem1, Sema4b, Senp3, Septin7, Serinc3, Sfr1, Sgk1, Spp1, Siah1b, Sidt2, Sin3a, Sinhcaf, Slc25a20, Slc35b1, Slc39a4,
Slc6a8, Slc7a3, Slc7a7, Smad7, Smc2, Smc4, Smdt1, Snrpc, Sox2, Sp1, Sp3, Sparc, Spats2, Sptbn1, Sptlc1, Sptlc2, Sqle, Sqstm1, Srp14, Srsf11, Srsf2, Srsf5, Ss18, Ssr2, Stmn1,
Sun1, Supt5, Syngr1, Tbrg1, Tbx3, Tex19.1, Tfcp2l1, Tgif1, Timm13, Timm17b, Timm23, Tm7sf3, Tm9sf2, Tmed10, Tmem131, Tmem223, Tmod3, Top2a, Tpp1, Trap1a, Trim25, Tubb2a, Txnl4a, Txnrd1, Uba2,
Uba3, Ubc, Ube2d3, Ube2l3, Ube2s, Ubl3, Ubr4, Unc50, Upp1, Uqcrc1, Usp34, Usp4, Usp48, Usp5, Usp9x, Utf1, Utp20, Vps28, Wdr5, Wnk1, Xpo1, Ythdf1, Ywhah, Ywhaz, Zfp281,
Zfp36l1, Zfp42, Zfp960, Zfp97, Zfp982, Zfr, Zic3, Zmat3, Zmiz2, Znrf4

Down-regulated or lower (190):
Gm11353, Traf5, Itpk1, Rps28, Ppp2r1a, Rplp0, Sugt1, Rps6, H3f3a, Vars1, Rpl5, Ndufa7, Ogfr, Gnas, Rack1, Atp5f1c, Ccn2, Aars1, Actg1, Igf2, Dpy30, Lsm4, Ndufs6, Cox7c, Atp5f1e,
Ctsd, Igf2bp1, Mrpl24, Gapdh, Rnps1, Tuba1c, Rpl28, U2af1, Hk1, Bex1, Sgip1, Hsp90ab1, Syce2, Nudt21, Phgdh, Rps23, Fkbp4, Pim1, Psme3, Pgk1, Mcm5, Cacybp, Emc8, Csrp2, Snrpe,
Pawr, Pgls, Ndufb7, Set, Vps29, Hmgn1, Cdc37, Rab8a, Dscaml1, Sumo3, Rps7, Hdgf, Selenoh, Actg2, Ldha, Ppp2r5c, Rpl37a, Psmd7, Lgals1, Pkm, Pabpn1, Snrp1c-ps2, Ly6c1, Krt8, Rbm3,
Dstn, Nt5dc2, Rpl8, Myl12b, Tpi1, Rpl13, Oaz1-ps, Rps24, Marcksl1, Nucleolin, Rpl41, Rps3a1, Rbpms, U2af2, Abce1, Rps16-ps2, Bex4, Cox7b, Acta2, Rps26, Ckb, Tpt1, Myh3, Xpo7, Rps27l,
Rpl34, Bzw2, Lefty1, Slc25a4, Eif4ebp1, Arhgdia, Rps5, Psat1, Apoe, Cog6, Chchd10, Tfdp1, Rpl19, Txn1, Anxa1, Plp2, Utp4, Raly, Psma4, Ptges3, Taf10, Mt1, Dmtn, Krt18, Ppia,
Tmsb4x, Jund, Tmsb10, Gm15772, S100a11, Grk6, Cd24a, Ranbp1, Nutf2, Pmp22, Gm6570, Sprr2j-ps, Rpl10, Ppid, Tpm4, Cdc42se2, Anxa2, H2ac6, Mest, Tuba1a, Atp5mj, Clmb, Gm11847, H2af-ps2, Ube2n,
Cdt1, Eif3d, Hspe1, Rpl23a, Pald1, Gng5, Actb, Prdx6, Rps18-ps6, Pfkl, Nop10, Rps2, Snrpg, Tuba1b, Nhp2, Esd, Dctpp1, Sprr1b, Cfl1, Ybx1, Atp5mk, Rpsa-ps10, Itgb1, Ubb, Rps27rt,
Tagln, Rps19, Eef1a1, Ybx3, Rps10, Rpl6, Wdr1, Tkt, Myl12a, Ftl1-ps2, Fkbp8, Rps3, Rplp1, Hsp90aa1, Pfn1

Study: GSE1948
